Set: BRD-K42436189_AZ20_MCF7_24_h_1.11_um
Species: Homo sapiens
Database: Harmonizome dataset LINCS L1000 CMAP Signatures of Differentially Expressed Genes for Small Molecules
Set type: small molecule perturbation
Association: gene-small molecule associations by differential expression of gene following small molecule perturbation
Measurement: gene expression by L1000 assay

Increased expression (71):
- IFI27 (interferon alpha inducible protein 27)
- ABAT (4-aminobutyrate aminotransferase)
- LY75 (lymphocyte antigen 75)
- H2BC21 (H2B clustered histone 21)
- GRAMD2B (GRAM domain containing 2B)
- STON1 (stonin 1)
- WIPI1 (WD repeat domain, phosphoinositide interacting 1)
- ZMAT3 (zinc finger matrin-type 3)
- IFI6 (interferon alpha inducible protein 6)
- SPINK2 (serine peptidase inhibitor Kazal type 2)
- CRYAB (crystallin alpha B)
- BCAS3 (BCAS3 microtubule associated cell migration factor)
- ISG15 (ISG15 ubiquitin like modifier)
- BLNK (B cell linker)
- CDH1 (cadherin 1)
- BTG2 (BTG anti-proliferation factor 2)
- GADD45A (growth arrest and DNA damage inducible alpha)
- ALDOB (aldolase, fructose-bisphosphate B)
- DDB2 (damage specific DNA binding protein 2)
- VDAC1 (voltage dependent anion channel 1)
- MX1 (MX dynamin like GTPase 1)
- SRRM2 (serine/arginine repetitive matrix 2)
- SP100 (SP100 nuclear body protein)
- TFF1 (trefoil factor 1)
- DHRS7 (dehydrogenase/reductase 7)
- LAMP2 (lysosome associated membrane protein 2)
- GPR137B (G protein-coupled receptor 137B)
- RIGI (RNA sensor RIG-I)
- GMPR (guanosine monophosphate reductase)
- IFI44L (interferon induced protein 44 like)
- GABRP (gamma-aminobutyric acid type A receptor subunit pi)
- DDIT4 (DNA damage inducible transcript 4)
- STAT1 (signal transducer and activator of transcription 1)
- CDKN1A (cyclin dependent kinase inhibitor 1A)
- H2AC6 (H2A clustered histone 6)
- CCNG2 (cyclin G2)
- ERBB2 (erb-b2 receptor tyrosine kinase 2)
- ATP2B4 (ATPase plasma membrane Ca2+ transporting 4)
- NFIB (nuclear factor I B)
- FBP1 (fructose-bisphosphatase 1)
- GDF15 (growth differentiation factor 15)
- TPM2 (tropomyosin 2)
- CCL4 (C-C motif chemokine ligand 4)
- ZNF185 (zinc finger protein 185 with LIM domain)
- RPS4Y1 (ribosomal protein S4 Y-linked 1)
- H2BC8 (H2B clustered histone 8)
- RAB29 (RAB29, member RAS oncogene family)
- GBP2 (guanylate binding protein 2)
- DNAJB2 (DnaJ heat shock protein family (Hsp40) member B2)
- ANK3 (ankyrin 3)
- IGFBP2 (insulin like growth factor binding protein 2)
- MBNL2 (muscleblind like splicing regulator 2)
- CLDN4 (claudin 4)
- SESN1 (sestrin 1)
- IFI44 (interferon induced protein 44)
- TRIM22 (tripartite motif containing 22)
- AMDHD2 (amidohydrolase domain containing 2)
- PLA1A (phospholipase A1 member A)
- APPBP2 (amyloid beta precursor protein binding protein 2)
- OLFM4 (olfactomedin 4)
- PHLDA2 (pleckstrin homology like domain family A member 2)
- H1-2 (H1.2 linker histone, cluster member)
- ANXA3 (annexin A3)
- CIRBP (cold inducible RNA binding protein)
- FOSL1 (FOS like 1, AP-1 transcription factor subunit)
- SCUBE2 (signal peptide, CUB domain and EGF like domain containing 2)
- ERBB3 (erb-b2 receptor tyrosine kinase 3)
- MYO6 (myosin VI)
- 1060P11.3
- LGALS3 (galectin 3)
- CD55 (CD55 molecule (Cromer blood group))

Decreased expression (50):
- AKR1C1 (aldo-keto reductase family 1 member C1)
- AKR1C2 (aldo-keto reductase family 1 member C2)
- AUTS2 (activator of transcription and developmental regulator AUTS2)
- C3 (complement C3)
- CA12 (carbonic anhydrase 12)
- CCNE2 (cyclin E2)
- CDC6 (cell division cycle 6)
- CHEK1 (checkpoint kinase 1)
- CHI3L1 (chitinase 3 like 1)
- CXCL5 (C-X-C motif chemokine ligand 5)
- FEN1 (flap structure-specific endonuclease 1)
- FGG (fibrinogen gamma chain)
- G0S2 (G0/G1 switch 2)
- GINS2 (GINS complex subunit 2)
- GNAI1 (G protein subunit alpha i1)
- GTF2A2 (general transcription factor IIA subunit 2)
- HMGB2 (high mobility group box 2)
- HOXC10 (homeobox C10)
- HSPA8 (heat shock protein family A (Hsp70) member 8)
- ID1 (inhibitor of DNA binding 1)
- ID3 (inhibitor of DNA binding 3)
- ITM2A (integral membrane protein 2A)
- KRT6A (keratin 6A)
- LDHB (lactate dehydrogenase B)
- LTF (lactotransferrin)
- MCM4 (minichromosome maintenance complex component 4)
- MUC4 (mucin 4, cell surface associated)
- NNMT (nicotinamide N-methyltransferase)
- NUSAP1 (nucleolar and spindle associated protein 1)
- OIP5 (Opa interacting protein 5)
- POLE2 (DNA polymerase epsilon 2, accessory subunit)
- PRG2 (proteoglycan 2, pro eosinophil major basic protein)
- RGCC (regulator of cell cycle)
- S100A7 (S100 calcium binding protein A7)
- S100A8 (S100 calcium binding protein A8)
- S100A9 (S100 calcium binding protein A9)
- SERPINA1 (serpin family A member 1)
- SHB (SH2 domain containing adaptor protein B)
- SLC2A3 (solute carrier family 2 member 3)
- SLC39A14 (solute carrier family 39 member 14)
- SLC75A1 (solute carrier family 75 member 1)
- SOD2 (superoxide dismutase 2)
- SPA17 (sperm autoantigenic protein 17)
- TAGLN2 (transgelin 2)
- TCTN1 (tectonic family member 1)
- TF (transferrin)
- TMEM176B (transmembrane protein 176B)
- TPSAB1 (tryptase alpha/beta 1)
- TPSB2 (tryptase beta 2)
- USP22 (ubiquitin specific peptidase 22)
